# Labetalol-60 mg/kg in Water-Rat-Heart-5d

Organism: Rattus norvegicus
Source: Enrichr library DrugMatrix
Set type: genes differentially expressed in rat or human cells and tissues after a compound
Resource: https://ntp.niehs.nih.gov/drugmatrix/

Up-regulated or higher (295):
Acaa2, Acads, Acadvl, Acot13, Actn2, Acvrl1, Adora3, Adprhl1, Auh, Akr1c14, Alas1, Alpk3, Ankrd13c, Anxa1, Apoa2, Araf, Arap1, Arrdc2, Asxl1, Atp5mc3, Atp5mf, Atp6v1f, Baiap2, Banf1, Bpgm,
Bpnt1, Brox, C13h1orf115, C19h1orf198, C1qc, C7h8orf82, Capn15, Casq1, Casq2, Cav1, Cblb, Ccdc141, Ccng1, Cd36, Cdip1, Cdipt, Cdk1, Cdkn1a, Cebpd, Chchd3, Chst10, Cidea, Ckm, Clns1a, Cltc,
Col4a1, Col4a5, Col6a3, Coq3, Cox5a, Cox6a2, Cpt1b, Cpt2, Cs, Csrp1, Csrp3, Ctla2a, Cycs, Cyp4b1, Dab2ip, Dapk1, Dennd5a, Diaph1, Dlat, Dlc1, Dnajc15, Dnpep, Dsp, Dstn, Dusp11,
Dusp3, Egln1, Ehd2, Eif5b-ps1, Eln, Enc1, Ergic1, Ets1, Faap24, Fabp4, Fam107a, Fbxw5, Fgf9, Fgl2, Fkbp1a, Flna, Fth1, Gadd45a, Gask1b, Gclm, Ghdc, Gldc, Glod5, Glul, Gmpr,
Gsta2, Gstp1, Hadhb, Herpud1, Hmga2, Hnrnpm, Hopx, Hrg, Hspb7, Htra3, Idh3a, Idh3g, Ifngr1, Inhbe, Irak1, Irf2bpl, Irf9, Itgb1, Ivns1abp, Jam2, Kdelr1, Kdelr2, Khdc4, Klc1, Klf9,
Kmt2b, Lamb2, Lamp1, Laptm4b, Ldhal1, Lhfpl6, Lmcd1, Lmod2, LOC100125365, LOC120101643, Loxl1, Lrpprc, Ltbp4, Lum, Lyve1, Map1a, Mast4, Med25, Memo1, Mfap5, Mfn2, Mgp, Mmp2, Mmrn2, Mpst,
Mrpl15, Mrps23, Mrps5, Msrb1, Mtus1, Mxd4, Myadm, Myh9, Myl3, Nab1, Ndrg4, Ndufb10, Nedd4, Nek7, Nfkb1, Nlgn2, Nme2, Nnt, Nop53, Npm1, Nptxr, Npy, Nr0b2, Nudt7, Obscn,
Ola1, P4hb, Pabir1, Park7, Pcca, Pde4dip, Pdk4, Pdlim1, Pdp1, Pdpk1, Pecam1, Pecr, Per1, Pfkm, Pgk1, Plat, Pnpla2, Pnrc2, Polr2f, Pon2, Popdc2, Ppfibp1, Ppif, Ppp1cb, Ppp2ca,
Ppp4r1, Ppp4r3a, Prph, Psmd2, Psmd6, Ptcd3, Rab31, Rack1, Rapgef5, Rbis, Rbm39, Rcan2, Resf1, RGD1561181, Rhoa, Rpl10, Rpl10a, Rpl12, Rpl32, Rps15, Rps17, Rps19, Rps6, Rpsa, S100a4,
S100a9, Sars1, Scn1b, Scn4a, Scn7a, Sdf4, Sdhd, Selenop, Sert1, Sesn1, Shank3, Slain2, Slc25a20, Slc25a3, Slc4a1ap, Slc7a6, Slu7, Smad5, Smarcd3, Snrpel1, Son, Sorbs1, Sorbs2, Sparcl1, Sptbn1,
Srsf11, St3gal5, Stard7, Sulf2, Sult1a1, Tacr1, Tagln2, Tarbp2, Tcf4, Tcp1, Tfrc, Tgm2, Tgoln2, Tie1, Timp4, Tln1, Tmed2, Tmed9, Tmem252, Tnks2, Tns1, Tob2, Tpd52l1, Trak1, Trappc13,
Trappc2l, Tsc22d3, Tspan12, Txn1, Ugp2, Uqcrh, Urod, Usp14, Vdac3, Vegfa, Vim, Vps25, Vps51, Wbp1l, Wsb2, Xirp1, Ybx3, Ywhah, Zfp219, Zfp91

Down-regulated or lower (305):
Hprt1, Ywhag, Hspb6, Pole4, Dcn, Atp5f1c, Rere, Tle5, Isoc2b, Tsc22d4, Pfdn1, Lman1, Mrps7, Ptpn11, Igfbp3, Lamtor2, Dusp7, Bckdhb, Wbp2, Sh3bgr, Tmem147, Srsf5, Tnfsf12, Aldh6a1, Anapc5,
Cxxc5, Atp5mc2, Ube2z, Sf3b2, Gja1, Hibadh, Hbs1l, Ca14, Rrad, Cpne3, Arfgap3, Nudt4, Psma4, Coq10a, Plod1, Uso1, Rhot1, Pacsin2, Mrpl42, Pmvk, Cox10, Coq7, Tmem38a, Atp5f1a, Sctr,
Pacc1, St3gal6, Copz1, Zfp36l1, Ciao2a, Ddit4l, Cul3, Ppp1ca, Ppp1r12c, Swi5, Ndufb5, Mpc1, Usp7, Tmem126a, Slc12a7, Fbxo9, Mybpc3, Eif4e, Amfr, Mmp14, Tmem256, Pxmp2, Ndufa5, Ldhb, Smpd1,
Crat, Cox8b, Coa5, Ier2, Plec, Pgam1, Agrn, Eif2s1, Atp6v1c1, Tmem134, Clpx, Immt, Pkdcc, Fat1, RT1-Da, Rps10, Scoc, Ppa1, Pkig, Sub1, Acadl, Cfl1, Fam98a, Atp5f1d, Cisd1,
Apln, Igfbp6, Ndufb8, Kgd4, Pdia3, Csde1, Igfbp5, Txlnb, Ube2g1, Psma6, Aifm1, Prpsap2, Mrps25, Wdr83os, Irx4, Calm3, Rnf114, Ctnnal1, Fhl2, Acta2, Trap1, Zbtb7a, Acadm, Mrpl45, Ccnd2,
Ppp1r14c, Wls, Rpl6, Gpc1, Ndufaf8, Cdc5l, Pccb, Rd3l, Rps11, Usp5, Rgs2, Cdc42, Phldb1, Pacsin3, Snw1, Abcf2, Cd1d1, Sod1, Echs1, Bsg, Gnb1, Ntmt1, Maf1, Cxcl12, Ndufa3,
Jup, Mfge8, Phlda1, Ldha, Retsat, Hcfc1r1, Mrpl16, Timm21, Spink8, Dram2, Plk2, Gnpat, Psmb3, Zfp638, Adamts1, Fam111a, G0s2, Ubl3, Pnrc1, Ndufs7, Ube2j2, Gbe1, Rbpms2, Hspa5, Fh,
Sgcb, Zfyve21, Ybx1, Hhatl, Clu, Kcnk3, Tbca, Cavin1, Nap1l4, Slc25a4, Tspan3, Mrps16, Cops9, Samm50, Acly, Eif3g, Cox7a2l, Txnip, Mylk3, Rmnd5a, Lix1l, Dynll1, Ddi2, Napa, Vdac2,
Fos, Schip1, Uqcrc2, Pdgfa, Dst, Map2k1, Slc16a1, Ypel3, Clic5, Guk1, Rpl29, Akt1, Pth2r, Zfp330, Fam162a, Rraga, Ankmy2, S100a1, C20h6orf136, Pln, Pts, Rrp7a, Mrpl41, Dnajb9, Sirt5,
Mrps30, Usf2, Klf4, Cavin3, Ctdsp1, Emc2, Vegfb, Tmem80, Iqsec2, Larp4b, Atp5pb, Mrps35, Kansl2, Sdhb, Mrpl10, Tfam, Hadh, Ppp1r3c, Azi2, Sypl1, Arf4, Mrps18b, Eef1g, Timm23, Ciapin1,
Nudt3, Phb2, Mrpl28, Cavin2, Atp5mc1, Anapc11, Ppm1a, Mlip, Rarres2, Mgat1, Fhl1, Ran, Trim63, Esd, Lamtor1, Rps8, Qki, Clcn1, Hikeshi, Pebp1, Grpel1, Ndufv2, Cd74, Pgap6, Tmem65,
Zeb1, Habp4, Usp28, Atp6v0b, Mdh2, Btbd1, Ucp2, Atp5po, Lamtor4, LOC690109, Tubb4b, Ece1, Puf60, Ube2f, Akr1a1, C18h18orf32, Itm2c, Lrrfip2, Ehd4, Kansl3, Rpl23, Btg2, Tpm1, Nit1, Mrps14,
Tpt1, Eef1b2, Mcee, Mrpl17, Bckdk
